Gene list: CRCGN015_HEPG2_48H:H05
Species: Homo sapiens
Database: Harmonizome dataset Carcinogenome Chemical Perturbation Carcinogenicity Signatures
Description: DMBA 33.32 um perturbation at 48 h in HEPG2 (Carcinogenome)
Set type: small molecule perturbation
Association: gene-small molecule perturbation associations by differential expression of gene following small molecule perturbation
Measurement: gene expression by L1000 assay

Increased expression (452):
CDPF1 INPP1 ABHD4 BLCAP LRP10 P4HA2 TUBB6 DNAJB2 MICALL1 PHLDA3 DDB2 MAPK13 IL4R EPS8L2 TIGAR RALGDS SERPINE1 ABCB6 CXCR4 BTG2 H2BC21 CDIP1 FHL2 PMAIP1 CPSF4
UFM1 REXO2 CEMIP2 RRAGC MKNK2 SQOR POLD4 LOC122526780 FASN APOBEC3C ZNF79 GPC1 SESN1 KRT17 SQSTM1 DRAP1 MAP7D1 IER3 RPS6KA1 DHRS7 COL17A1 INTS3 MAP7 ZMAT3 LAMB3
TERF2IP TMEM40 FOSL1 SCPEP1 CSRNP2 KIAA0319L SKIC2 H2AC6 UBAP1 SLC50A1 YBX3 CD8A GLTP ZFP36 GABARAPL1 IP6K2 ADGRG1 DYRK3 THSD1 COL4A5 MAPKBP1 PPME1 CLCA2 CCDC90B EPHA2
PRKCD TRIAP1 TOLLIP TOR1B TXLNA SPSB1 EGR1 DNASE1L1 SOWAHC DUSP6 PERP NSUN3 ZNF783 PPP2R5B FDXR HSPBAP1 TUBA4A MAP1LC3B GNAI1 GSDME PLK3 ORMDL2 CYB5R1 TRIM38 ATF3
TRAFD1 TMBIM1 HSPA4L MICAL1 GBA1 TUT7 NDRG1 CCDC92 PSMB5 CLBA1 SYNRG AEN IL18 CHIC2 TOMM34 PI4K2A DUSP11 MAFG LTBR STARD5 CAVIN1 ARHGAP25 TGM3 TP53I3 ULK1
PINK1 RFNG GTF2B SLC75A1 PAOX FAM131A GADD45A GTPBP2 TXNRD1 AMZ2 SPATA20 ISG20 DDX27 KRT14 EIF2B2 HTATIP2 VPS4B CEL VDR UBE2Q1 ATG4A TEX11 DSG3 TNFRSF10B CXCL13
BSDC1 ZNF562 SLC35F2 S100A2 BTG1 HLA-DMB TRIM62 DOK7 EHF KRT5 TOR4A PSMD2 VPS37C RIN1 FSTL3 JUP RIC8A TMEM140 CALCOCO1 VAT1 KCTD9 SLC6A15 FGFBP1 HEBP1 TRIB1
BECN1 ATOSB SLC2A1 IPO13 ARPC1B KRT6B WSB2 LITAF DAD1 TMPRSS2 ATG2A SDC4 CHPF2 LIF PMP22 STX3 GPR87 BASP1 MARCHF2 CCNG2 SCRIB AVPI1 PLCH2 CTSD INPP5D
DSE ORAI3 SLC25A22 COQ10B ZNF140 ITPKC GPR153 MYO6 ZBED2 RNF103 IVL ATP6AP1 NOP10 IRF6 LOC102724428 BPNT1 BCL10 TNS4 TAOK1 GHITM ARSA KLF5 VPS37B MDM2 S100A11
TRIM68 PTPRM DIP2A GRN TREM2 TSG101 ARHGEF5 FHIP2B ATP6V1H DUSP14 ECM1 ANXA8L1 WDR26 EDN2 STAT6 POMGNT1 LOXL1 GPN2 MBD1 STYXL1 CCDC86 UBE2H SPINT1 HOXA3 TOR1A
IGF2R CYP27B1 IFRD1 TBC1D2 HSPB1 TMEM9B CAPRIN2 ARHGEF2 DRAM1 H2AB2 SURF2 PALLD EIF3I DUSP5 STEAP3 CLK3 CCL17 PDCD4 BHLHE41 SLC67A1 XPC JAG2 KDM6B ARAP2 MARCHF5
MFSD6 SMPD1 ROGDI SEC24C RHOC AP1G2 RGPD1 CCDC51 RIPK1 PIGG TRIP6 RIN2 SNAI2 PHC2 ABCC10 ZNF226 SPRR1A ACOT13 SP140L TBK1 RAB11FIP5 GSAP CNN2 CRCT1 PPP1R13L
EFL1 PFN2 SAMD9 NIT1 MAFK KDM3A PKP3 ELL2 GBP2 SCRN1 SMURF1 CERS4 SHC1 DEPP1 DKK3 RABGGTA CLIP1 ZBTB17 TNFRSF12A ITGAV MEIS1 ABCG1 INPPL1 ARPC3 AMIGO2
GAK LOC102724023 APPL2 PLEK2 RASGRP3 CD59 PRSS8 MOSPD1 LY96 PRKAA1 RALB SLC9A1 MRC2 ZBTB7B ALDH7A1 SH2D2A MEAF6 DHX32 CES2 TAX1BP3 NKX2-1 FAT2 PHF1 CDR2L POLL
TRIM8 TGFB1I1 MYH9 SLC6A7 VPS8 MITF PLA2G4C ARSF KIFC3 KLF11 RGL2 ERCC3 SPRR2B DGKA NACAD PPP4R1 ACP5 HTRA2 ZNF337 SEMA4F POPDC3 TUFT1 PLXNA1 OFD1 MICALL2
STOM YPEL5 RELA FAM50A MTCL1 FBXO3 SLC3A2 UNKL PARP12 ST18 CSNK1E UGT1A8 HMOX2 RHOF PGF NADSYN1 PNMA8A PHF20L1 CTSL MINDY1 NLRP1 CD52 CHMP5 THUMPD2 HBEGF
ELMO2 EMC7 EFCC1 ALPK1 AMPD3 ULBP2 ADGRE5 ACAP2 IER2 FURIN GAREM1 TOB1 SLC29A3 UPP1 QRICH1 BUD31 CD9 RIOK3 MED9 ATP6V1F HSD17B14 ACTA2 SFTPA2 TIMP2 NPIPB6
AOAH CD24 TRIM16 KRT6A OPTN CLDN4 KAT2B ELOVL1 ZNF212 FBXL12 CAPN11 THBS3 ARID5A OSBPL2 BHLHE40 MTHFD2 SLC31A2 FLCN RTF2 TRIM22 MYOF SCNN1D PSMC1 NPFFR1 ANKRA2
BLNK PLXNB2

Decreased expression (683):
PLIN2, MCM3, APOA2, APOH, CCNA2, ISOC1, SPC25, PLK1, CDC20, S100P, KIF15, STMN1, PROM1, KIF4A, FBXO5, CDC45, BIRC5, GINS2, GINS1, LBR, LMNB1, HADH, PECR, MCM5, MCM10,
EHHADH, NUP85, NFIL3, OIP5, CDC6, CDT1, DNAJC15, SKA1, LSM6, FIRRM, VRK1, TOP2A, MSH2, ELOVL6, CDCA3, ALDH1A1, PLK4, TTK, SNRPA, MYBL2, DCK, DLGAP5, ARHGAP11A, KIF18B, MCM6,
MAD2L1, CENPE, ASGR1, EZH2, RFC3, MIS18A, HMGCR, PCBD1, CETN3, FBF1, PARPBP, DHFR, GPHN, CENPA, HMGB2, NCOA3, NCAPH, KIF20A, HMMR, SUV39H1, ASPM, PRC1, PSRC1, ERCC6L, RNASE4,
CHAF1B, KIF18A, USP1, HMGCS1, MCM7, THAP11, KIFC1, TRMT5, SLC2A2, SPAG5, HNRNPDL, CTNNAL1, PYCR1, XYLT1, CHAF1A, POLA2, NEK2, HMGA2, CZIB, CEBPZ, NSMCE4A, RFC2, SHCBP1, ISOC2, RSU1,
STIL, ADISSP, PFAS, SLC30A10, ZNF286A, WDHD1, CCDC170, HAT1, DEPDC1, NUCB2, KIF22, MCM4, CDKN3, SERPIND1, RNF130, SEPHS1, FANCC, DCPH1, DUT, DBF4, AHSG, CPB2, KIF11, SULT1E1, ZWINT,
BORA, TK1, ANAPC15, MKI67, CCNB2, GLDC, TMEM97, DTYMK, POLE2, CDK1, ASF1B, DDX46, CDC25C, SOAT2, NUSAP1, PPIH, ALDH8A1, SMARCB1, PAH, TASP1, NCAPG2, ADRA2C, EBAG9, NDC80, NUP54,
SERPINA7, SNX5, AUNIP, NASP, CENPU, GDPD5, ANG, KDELR2, LSM5, BLM, H2AX, SALL1, CENPQ, RPA3, RFC4, TF, AURKB, ANKRD44, DONSON, DHX35, FOXM1, RBM3, RPIA, AKR1D1, CDCA4,
SF3A2, TMA16, FEN1, POLA1, CDC25B, LIME1, SERPINA10, NEIL3, A1CF, FDFT1, PDZK1, HMGN1, DAZAP1, TM4SF5, PDF, PAICS, PIMREG, CFI, HNRNPA3, HNRNPA2B1, ABCG5, FAIM, DET1, CHEK1, KIF23,
KHK, MNS1, GPER1, MCMBP, E2F8, EXO1, SMC3, SAE1, CDC23, NUDT1, SLC25A1, POLE, B4GALT6, PSMG1, USP39, SLCO4C1, MTTP, TIPIN, COQ2, NUP43, MSH6, ORM2, APOC3, ITIH2, TOP2B,
PBK, IFNAR2, TRIM24, ENOPH1, SRSF2, SRBD1, CENPN, TOPBP1, CENPB, CENPI, KNG1, HMBS, ANP32E, ADH6, LLGL2, RBMX, CLN6, ZDHHC6, PAXIP1, INPP5A, EPB41L2, TPX2, FAM117A, IDH2, RMI1,
APOM, MTHFD1, NDC1, GLRX5, GIPC2, DHRS3, RHOT1, FBL, ANO10, CCNF, RMND1, AMBP, PROS1, WDR76, CASP8AP2, PSMD6, EPS8, TRIP13, MAP3K4, HMGN2, IGFBP1, SEC13, ZNF587B, PGM1, POLK,
BUB1, MIS18BP1, DNAJC9, ZMYM1, PDSS1, BRCA1, FUT4, AURKA, CASP3, NBAS, E2F1, H2AZ2, ELP4, FOXN2, SAP30, HS2ST1, SDF2L1, SERPINC1, PNPLA3, SLCO5A1, SLC37A4, PEAK1, CPNE2, MRPS27, SLC39A7,
SLC25A13, RANBP1, DEK, VCAM1, C2CD5, SLC2A4RG, GPN3, NME4, ST3GAL6, CADPS2, NCAPD3, RHOBTB1, LIPC, TMPO, PSMA3, COPZ1, DUSP9, CXCL6, CEP83, MATR3, HSPA14, ECT2, TRA2B, EXOSC9, ITIH3,
UXT, PRPF18, NR1H4, ADH5, ANAPC10, CHRNA5, MUC7, L1TD1, TRDMT1, MVD, SNTG1, EIF2B3, HNRNPR, HNRNPD, ADGRL3, CD7, NFYB, ELOVL2, RACGAP1, THOC1, LSM3, CCNB1, MAGOHB, MBL2, HNRNPAB,
SYCP2, FLT3, RAB33B, CD99, MPC1, PRMT1, GINS3, FANCA, GTPBP6, HSD3B1, SAA4, APOA1, PIPOX, TEDC2, NREP, CENPM, CFHR5, CEBPA, MBNL3, SELL, RBM14-RBM4, AGGF1, ERI3, NT5DC2, POGLUT2,
SRSF3, AAAS, MRPL23, AGXT, TMX1, ANXA6, RPS6KA3, PSIP1, FXYD7, SLC22A7, BUB1B, IDI1, IPO5, GCSH, SUV39H2, CYB5B, SLC12A1, NEK4, COX16, MYC, UBP1, HJURP, SAMHD1, ZBTB14, TMEM177,
PCYT2, NLRP4, PRDX4, ERAL1, SKI, TACC3, SYNE2, GATM, THAP7, KAT8, LPAR4, CENPF, RNF144A, SIVA1, H2AZ1, CBX3, TFDP1, KPNA2, MPHOSPH10, NCAM2, RGS7, DTL, IFT52, ATAD2, SULT1B1,
EML4, CCL16, SERPINA5, NLGN4Y, PRIM1, DAPK1, ACO1, ECHDC1, RSRC1, RAD51D, PCP4, LSM4, HPRT1, FGA, ABCE1, ZFP69B, SH3D19, KLHL7, TCP1, TM9SF2, UGT2B28, ADI1, CFAP20, APOB, TOMM20,
THOC7, SLC17A2, PGRMC1, NDUFA6, SORL1, ZWILCH, CDO1, THEM6, BLOC1S1, TBC1D5, PMP2, EFCAB11, FKBP3, TMOD2, MTREX, RESF1, SPDL1, MRPL12, MCRS1, GTSE1, FABP7, PHOSPHO2-KLHL23, DOCK2, SLC35A1, MAP3K1,
MMP15, KLHL26, POLR2I, UBE2J1, PTPRG, PNN, CEP43, KIN, NDUFB11, GPATCH1, ZBED8, NDUFB6, UGP2, LARS2, ELAVL1, POLR1F, MAOB, FANCI, LYZ, QKI, HPR, CPVL, PXMP2, S100B, RPUSD2,
TAF4B, DBNDD1, OSGIN2, TAF9B, UCHL5, NCAPD2, VASH2, DSCC1, TUBA1B, ZFP37, GAN, QSER1, CBX5, ENPEP, AP3B1, FAM184A, ALG6, GGH, POU4F2, GPC3, PDHB, OBI1, GYG2, SDAD1, ASGR2,
SCCPDH, DCP2, SERPINF2, SRP72, HSPBP1, DPAGT1, LSM2, SEC23A, MAZ, ANKRD27, MOCS2, SYNCRIP, KLHDC3, RAD54B, LZTFL1, CRIPTO3, TLR5, NRTN, SELE, RAD51AP1, MRPL37, MOGAT2, KCNA3, TMEM160, NUS1,
ORM1, RUVBL2, ATAD5, CYB5A, ATG5, XYLB, FYN, ABI3BP, NUP93, SNRPD2, ORC6, ASPSCR1, HIRA, MDN1, NUP133, PGLS, PRKCB, BCLAF1, MNAT1, JRKL, NANOG, RAD51, FN3KRP, UNG, GNG7,
NLGN4X, MYO10, SLC25A10, SLC16A10, QARS1, METRN, CCT6A, HACD3, TRIM28, LIN28A, HMGB1, CEP63, MYLK, ADNP2, DDX39A, GPLD1, TTC27, APIP, ODAM, NUBPL, GMDS, EXTL2, CHL1, TAF4, AIFM1,
CDK7, CALB1, RFXAP, GEMIN2, MAGED1, BCAS3, NRF1, GALK1, ANP32B, ATF6, SLC47A1, STX2, PDK3, MLLT10, ZNF552, NUCKS1, LOC124907012, ID2, CER1, PDCD5, ZNF83, RBL1, HNRNPUL1, XRCC5, PHACTR2,
ACOX2, NUDT21, FASTKD3, PDE3B, MYO5C, DNMT3L, C1QTNF3, GABPB1, CYP19A1, HELLS, SNRPE, NHP2, SRSF7, UBE2L3, IMPA2, CNPY3, LSAMP, NOL11, HNMT, RBBP7, MID1IP1, DEF8, SLC27A5, MANEA, HACL2,
FERMT2, CSPG5, F7, PDIA5, ASMTL, PAFAH1B3, TDP1, MRPL19, ZNF184, UPB1, KIF20B, TIMM8A, PRPF38B, ZKSCAN4, ANKRD28, ACSS3, ASRGL1, CCL23, GCM1, PRRC1, XRCC4, PON1, SQLE, TBC1D16, ARHGEF10L,
NAA15, LOC124907090, ITGB2, IARS2, CLINT1, CPED1, TSPAN7, PDZD2
